# CRCGN012_HEPG2_24H:N09

Organism: Homo sapiens
Source: Harmonizome dataset Carcinogenome Chemical Perturbation Carcinogenicity Signatures
Set type: small molecule perturbation
Association: gene-small molecule perturbation associations by differential expression of gene following small molecule perturbation
Measurement: gene expression by L1000 assay

n-nitrosopyrrolidine 10.4 um perturbation at 24 h in HEPG2 (Carcinogenome)

Increased expression (26):
CCNA1, MLLT11, UBQLN2, ABCC5, PNKP, NR3C1, TXNL4B, STK10, HOXA10, CCNF, LOC122526780, CASP2, IKBKE, INPP4B, SIRT3, WDTC1, CBR3, MSRA, DCAF16, NOSIP, TLR4, MTIF2, MACIR, MAP3K1, EIF2S3,
HOXA10-HOXA9

Decreased expression (20):
- DNAJA3 (DnaJ heat shock protein family (Hsp40) member A3)
- VAT1 (vesicle amine transport 1)
- CHMP4B (charged multivesicular body protein 4B)
- MTA1 (metastasis associated 1)
- EGF (epidermal growth factor)
- THAP11 (THAP domain containing 11)
- FAIM (Fas apoptotic inhibitory molecule)
- LDHD (lactate dehydrogenase D)
- MAP7 (microtubule associated protein 7)
- TXNRD1 (thioredoxin reductase 1)
- CCNB2 (cyclin B2)
- CASP7 (caspase 7)
- WASHC4 (WASH complex subunit 4)
- HSD17B11 (hydroxysteroid 17-beta dehydrogenase 11)
- MAPK13 (mitogen-activated protein kinase 13)
- PKIG (cAMP-dependent protein kinase inhibitor gamma)
- PPL (periplakin)
- GPRASP1 (G protein-coupled receptor associated sorting protein 1)
- PLA2G4C (phospholipase A2 group IVC)
- PRPF4 (pre-mRNA splicing tri-snRNP complex factor PRPF4)
